BRD-A11706664_EI-332_PC3_24.0_h_10.0_um
Homo sapiens, Harmonizome dataset LINCS L1000 CMAP Signatures of Differentially Expressed Genes for Small Molecules

Set type: small molecule perturbation
Association: gene-small molecule associations by differential expression of gene following small molecule perturbation
Measurement: gene expression by L1000 assay

Increased expression (35):
- 1060P11.3
- ABAT (4-aminobutyrate aminotransferase)
- ATP6V1A (ATPase H+ transporting V1 subunit A)
- CADM1 (cell adhesion molecule 1)
- CHGB (chromogranin B)
- CLC (Charcot-Leyden crystal galectin)
- COL11A1 (collagen type XI alpha 1 chain)
- COL1A1 (collagen type I alpha 1 chain)
- DCN (decorin)
- ERAP1 (endoplasmic reticulum aminopeptidase 1)
- FGFR2 (fibroblast growth factor receptor 2)
- GAS6 (growth arrest specific 6)
- GPNMB (glycoprotein nmb)
- HLA-DQA1 (major histocompatibility complex, class II, DQ alpha 1)
- IFITM1 (interferon induced transmembrane protein 1)
- IL13RA1 (interleukin 13 receptor subunit alpha 1)
- INSM1 (INSM transcriptional repressor 1)
- ISYNA1 (inositol-3-phosphate synthase 1)
- MAGEA3 (MAGE family member A3)
- MAGEA6 (MAGE family member A6)
- MAOA (monoamine oxidase A)
- MT1E (metallothionein 1E)
- MT1M (metallothionein 1M)
- PCK1 (phosphoenolpyruvate carboxykinase 1)
- RCBTB2 (RCC1 and BTB domain containing protein 2)
- RGS5 (regulator of G protein signaling 5)
- RNASE6 (ribonuclease A family member 6)
- RTN1 (reticulon 1)
- SDC2 (syndecan 2)
- SLC16A1 (solute carrier family 16 member 1)
- SOCS2 (suppressor of cytokine signaling 2)
- TGFBI (transforming growth factor beta induced)
- TMSB15A (thymosin beta 15A)
- TSPAN7 (tetraspanin 7)
- YWHAE (tyrosine 3-monooxygenase/tryptophan 5-monooxygenase activation protein epsilon)

Decreased expression (80):
CEACAM6, ACSL1, KRT17, WIPF2, FOSL1, PTGER4, PHLDA1, CLCA2, CRYBG1, ACBD3, ZNF185, CALML5, KRT7, SOX4, TNFRSF10B, SFN, RPP38, TACSTD2, CHERP, YTHDF2, SON, DEGS1, DUSP6, DEFB1, STX1A,
EHD1, CANT1, KRT14, SLPI, MKNK2, DUSP4, ATP1A1, FOXJ3, SUV39H1, JMJD6, IGFBP4, NRIP1, CDC25A, SERPINB5, MAGED1, S100A2, FLNA, KRT10, NUP62, SIX1, AQP3, WWTR1, FASTKD5, AHNAK2, SORL1,
HOPX, NFKBIA, SETD5, RGS2, ETV1, TGFBR2, RPL36AL, EIF5, GCH1, AURKA, DNAJB1, KDM2A, VCPKMT, CBR3, PIK3C2B, MLPH, SOX9, TM4SF1, TFF1, YTHDF1, INAVA, MTF2, CLTC, TXLNA, MYC,
SMAD3, TIPARP, CDC25B, MED1, CXCL6
